# ULK-101_hTERT-HPNE

Organism: Homo sapiens
Source: Harmonizome dataset Tahoe Therapeutics Tahoe 100M Perturbation Atlas
Set type: drug perturbation
Association: gene-drug perturbation associations by differential expression of gene following drug perturbation
Measurement: gene expression by RNA-seq

ULK-101 perturbation in hTERT-HPNE cell line (Tahoe Therapeutics)

Increased expression (100):
- STC1 (stanniocalcin 1)
- GAPDH (glyceraldehyde-3-phosphate dehydrogenase)
- HMGA2 (high mobility group AT-hook 2)
- B2M (beta-2-microglobulin)
- HIVEP2 (HIVEP zinc finger 2)
- GBE1 (1,4-alpha-glucan branching enzyme 1)
- CXCL8 (C-X-C motif chemokine ligand 8)
- SOD2 (superoxide dismutase 2)
- FNDC3B (fibronectin type III domain containing 3B)
- FNDC3A (fibronectin type III domain containing 3A)
- CD44 (CD44 molecule (IN blood group))
- ELL2 (elongation factor for RNA polymerase II 2)
- PLOD2 (procollagen-lysine,2-oxoglutarate 5-dioxygenase 2)
- HERC4 (HECT and RLD domain containing E3 ubiquitin protein ligase 4)
- SGIP1 (SH3GL interacting endocytic adaptor 1)
- ATP2B1 (ATPase plasma membrane Ca2+ transporting 1)
- MCL1 (MCL1 apoptosis regulator, BCL2 family member)
- LIMS1 (LIM zinc finger domain containing 1)
- SIPA1L1 (signal induced proliferation associated 1 like 1)
- JARID2 (jumonji and AT-rich interaction domain containing 2)
- ZSWIM6 (zinc finger SWIM-type containing 6)
- CEMIP (cell migration inducing hyaluronidase 1)
- PALM2AKAP2 (PALM2 and AKAP2 fusion)
- SLC2A3 (solute carrier family 2 member 3)
- LOX (lysyl oxidase)
- BNIP3L (BCL2 interacting protein 3 like)
- ABL2 (ABL proto-oncogene 2, non-receptor tyrosine kinase)
- PABPC1 (poly(A) binding protein cytoplasmic 1)
- TRIO (trio Rho guanine nucleotide exchange factor)
- ARHGAP21 (Rho GTPase activating protein 21)
- MMAB (metabolism of cobalamin associated B)
- ANKRD28 (ankyrin repeat domain 28)
- ITGA2 (integrin subunit alpha 2)
- NAV2 (neuron navigator 2)
- ZBTB38 (zinc finger and BTB domain containing 38)
- VMP1 (vacuole membrane protein 1)
- MAGI2 (membrane associated guanylate kinase, WW and PDZ domain containing 2)
- NAMPT (nicotinamide phosphoribosyltransferase)
- SPAG9 (sperm associated antigen 9)
- DSCAM (DS cell adhesion molecule)
- SLC38A2 (solute carrier family 38 member 2)
- MYO10 (myosin X)
- FMNL2 (formin like 2)
- NFKB1 (nuclear factor kappa B subunit 1)
- HDAC9 (histone deacetylase 9)
- HSP90AB1 (heat shock protein 90 alpha family class B member 1)
- ITGB1 (integrin subunit beta 1)
- FNIP1 (folliculin interacting protein 1)
- STAT3 (signal transducer and activator of transcription 3)
- HSP90B1 (heat shock protein 90 beta family member 1)
- LRBA (LPS responsive beige-like anchor protein)
- IL6ST (interleukin 6 cytokine family signal transducer)
- SQSTM1 (sequestosome 1)
- PCBP2 (poly(rC) binding protein 2)
- ENO1 (enolase 1)
- INTS6 (integrator complex subunit 6)
- LDHA (lactate dehydrogenase A)
- VIM (vimentin)
- ANXA5 (annexin A5)
- MT2A (metallothionein 2A)
- RASA2 (RAS p21 protein activator 2)
- ASCC3 (activating signal cointegrator 1 complex subunit 3)
- CLIC4 (CLIC family member 4)
- SAMD4A (sterile alpha motif domain containing 4A)
- ERO1A (endoplasmic reticulum oxidoreductase 1 alpha)
- HLA-A (major histocompatibility complex, class I, A)
- DNER (delta/notch like EGF repeat containing)
- PICALM (phosphatidylinositol binding clathrin assembly protein)
- FTH1 (ferritin heavy chain 1)
- RND3 (Rho family GTPase 3)
- HSP90AA1 (heat shock protein 90 alpha family class A member 1)
- MAML2 (mastermind like transcriptional coactivator 2)
- VCL (vinculin)
- LRCH3 (leucine rich repeats and calponin homology domain containing 3)
- RABGEF1 (RAB guanine nucleotide exchange factor 1)
- SMYD3 (SET and MYND domain containing 3)
- GK (glycerol kinase)
- ARIH1 (ariadne RBR E3 ubiquitin protein ligase 1)
- HLA-E (major histocompatibility complex, class I, E)
- SEC31A (SEC31 homolog A, COPII component)
- USP34 (ubiquitin specific peptidase 34)
- BRD2 (bromodomain containing 2)
- RBPJ (recombination signal binding protein for immunoglobulin kappa J region)
- VEGFC (vascular endothelial growth factor C)
- PHLDA1 (pleckstrin homology like domain family A member 1)
- PLEKHA5 (pleckstrin homology domain containing A5)
- EPAS1 (endothelial PAS domain protein 1)
- CLIP2 (CAP-Gly domain containing linker protein 2)
- FNBP1 (formin binding protein 1)
- SERINC1 (serine incorporator 1)
- HDLBP (high density lipoprotein binding protein)
- KMT2E (lysine methyltransferase 2E (inactive))
- ARID4B (AT-rich interaction domain 4B)
- PRELID2 (PRELI domain containing 2)
- IGFBP7 (insulin like growth factor binding protein 7)
- EEF2 (eukaryotic translation elongation factor 2)
- NPM1 (nucleophosmin 1)
- GOLGA4 (golgin A4)
- ERN1 (endoplasmic reticulum to nucleus signaling 1)
- PNRC1 (proline rich nuclear receptor coactivator 1)

Decreased expression (100):
COL6A3, COL1A1, SERPINE1, COL1A2, FN1, NALF1, MMP1, PRKG1, COL6A2, ADGRB3, AKAP12, SPARC, ADAMTS12, TPT1, COL6A1, GREM1, CAVIN1, TMSB10, EMP1, UACA, OXR1, FBN1, TGFBI, TIMP1, PRRX1,
TFPI2, ZEB1, PRSS23, VCAN, CDH13, KIAA1549L, PAPPA, RPL35A, PDE8A, RAI14, COL5A3, PDE3A, SLC8A1, CCDC102B, SEPTIN11, NPTX1, ABI3BP, ERGIC1, SIPA1L3, CLMP, COL5A1, SASH1, CAV1, BAALC, HAS2,
LAMB3, IER3, FTL, S100A6, TMEM158, LAMC1, ITGA11, HSPA5, SCD, PTMA, VDAC1, EDNRA, MED13L, MMP14, CUX1, NREP, DDR2, PDGFRB, ROBO2, TCEAL9, SAMD3, DKK3, RPS13, KPNB1, ITGA3,
PRR16, CHSY3, SPRY4, POTEF, KCNE4, COL3A1, ITPRIPL2, RPLP2, VEPH1, NOTCH3, RPS3, NPEPPS, P4HA2, CA12, TBX2, NID2, SERPINH1, PARVA, RRBP1, COL27A1, CHSY1, ZFHX3, CENPF, POMP, CREB3L1
